Organism: Mus musculus
Source: Enrichr library RNAseq Automatic GEO Signatures Mouse
Set type: genes differentially expressed between conditions of a GEO RNA-seq study

Up-regulated or higher (250):
Manf, Cotl1, Jak1, Prag1, Ppp1cc, Ctsk, Cep83, H1f1, Pkdcc, Limch1, Lrrc17, Aldh1l2, Zdhhc20, Txndc5, Gpt2, Rhoj, Zxdc, Coro2a, H2ac7, Plcl2, Tusc3, Kdm5d, Cks1b, H2ac18, H3c11,
Tnfaip6, Ces1a, Adamts4, H2bc15, Clvs2, Galk1, Stmn1, Abca9, Abca8a, Sema3d, Gnpda1, Akr1c14, H2bc11, Itgb5, Igfbp5, Rybp, Papss2, Igsf10, Ripor2, Soat1, Rap2c, Ptn, H1f5, Tmpo, Evc2,
Kdelr3, Dock11, P3h1, Ado, Rassf8, Itga2b, Chst13, Gpc1, Uhrf2, Gadd45b, S1pr2, P4ha3, Rpl13, Col5a3, Slc7a11, Emp2, Hif1a, Eva1b, Sgpp1, Col4a1, Sdc1, Zfp804a, Tmem200b, Dbf4, Bcat1,
Gpx3, Ccn4, Slamf9, Sesn3, Septin6, Rpl10, Sema3a, Uhrf1, Rhob, H2ac4, Mark1, Kcnv2, Postn, B4galt2, Gpsm2, Mcm2, Egr2, Pcsk5, Il4ra, Cdk4, Mthfd2, H2ac13, H4c17, Armc10, Tmeff1,
Cd164, Impa1, Mfhas1, Erg28, H2ac20, Afap1l2, Igsf9, Rcn1, Tspyl4, Ckb, Rasgef1b, Bmper, Insyn1, Ptgs1, Angptl2, Clcn5, Slc27a6, Kdelr2, Pla1a, Cilp, Entpd1, Macroh2a2, Aars1, Fkbp5, Cyb5r1,
Ripk3, Abracl, Lipg, Ckap4, Col18a1, Nsd2, Csrp2, Tmem119, Alx4, Mtcl1, H2bc8, Gucy1b1, Hc, Vstm4, H3c7, Fgl2, Tbrg1, Lbh, Enah, Ostn, Rpp25, Mcm3, Tmem100, Igfbp6, Gucy1a1,
Fibin, Hmgn3, Ddit3, H2bc12, Itgb3, Plod2, Cyp4b1, Hsd11b2, Ppp3ca, Frmd4b, Aspn, H3c3, Trib3, Epb41l3, Spire2, Shmt2, Rplp1, Creg2, Mtus2, Sec16b, Lclat1, Glce, Ackr3, Adgrf5, Plagl1,
Kctd12, Vav3, Gcnt4, Tcf24, Rbbp8, Gm11703, Spon1, Ngfr, Flvcr2, C1qtnf5, Pck2, Adprh, Mcm6, Rab15, Lrfn4, Chaf1b, Nxn, Sars1, Mcm5, H2ac15, Folr1, Folh1, Ift81, Uap1l1, Adamts19,
Col4a2, Pdgfd, H3c10, Arfgap3, Basp1, Stx2, Tacc1, Angpt4, Slc29a1, Dpysl3, H2ac12, Cxcl14, Gsc, Hvcn1, Ptgir, Calcrl, Cmtm7, Pdzd7, Ggt5, B3galnt1, Pde3a, Xpot, Fnip2, Colgalt1, Trim35,
H2bc18, Gldc, Tgif2, Rpl19-ps11, Pycr1, Jdp2, Rex1bd, Aldh18a1, Serpinh1, Ca6, Plxnc1, Cdkn1c, H2ac6, Fam171a2, Nherf2, Egfr, Stxbp5, Lmo2, Tagln2, Rab31, Leprotl1, Slc30a4, Creg1, Mmp14, Rab27a

Down-regulated or lower (250):
A530016L24Rik, Aatk, Abcg1, Abhd5, Acaca, Acad11, Acadl, Acadm, Acads, Acadvl, Acbd4, Acly, Aco2, Acox1, Acsl1, Acss2, Adamts9, Adap1, Adcy5, Adhfe1, Adig, Adipoq, Adipor2, Adrb3, Adtrp,
Agpat2, Agpat3, Ak2, Aldh1a7, Aldh4a1, Aldh6a1, Alkal2, Angptl8, Aox1, Apoc1, Apoe, Aqp7, Arhgef37, Arl4a, Arxes1, Arxes2, Aspa, Atosa, Atp1a2, Atp2a3, Atp5f1b, Atp5po, Bckdha, C130074G19Rik, C3,
C9orf72, Ca5b, Cat, Cav1, Cav2, Cbr2, Ccl11, Cd1d1, Cdo1, Cebpa, Cfb, Cfd, Chchd10, Chpt1, Cib2, Cidec, Cisd3, Clstn3, Clu, Col8a1, Cox5b, Cox6b1, Cpt2, Crat, Cs,
Scp2, Cyb5b, Cyc1, Dbi, Dclk1, Deptor, Dgat1, Dgat2, Dlat, Dnajc15, Eci1, Ecrg4, Efemp1, Ehhadh, Ell2, Enpp5, Ephx2, Etfa, Etv3, Fabp5, Fah, Fam13a, Fbln1, Fgfrl1, Fitm2,
Fmo1, G6pdx, Gadd45g, Gale, Gas6, Gk, Glrx, Glul, Cycs, Gm20547, Gm28661, Gpat3, Gpd1, Gpd2, Gstz1, Hadh, Hadha, Hp, Hsd17b12, Hsd17b4, Idh3a, Idh3b, Idh3g, Igf1, Insig1,
Ism1, Itga1, Itga6, Itpk1, Kcne4, Kcnk3, Klb, Klhdc7a, Lctl, Ldhb, Dld, Letm1, Lgals12, Lipe, Lpcat3, Lpin1, Mcrip2, Mdh1, Mdh2, Met, Mgll, Mgst1, Mgst3, Miga2, Mknk2,
Mmd, Mmd2, Mrap, Mrps6, Mtus1, Nabp1, Nat8l, Negr1, Nipsnap1, Npr3, Nr1h3, Nudt7, Orm1, Oxtr, Paqr9, Pck1, Pcolce2, Pcx, Pdhb, Pdk4, Penk, Pex11a, Pex16, Pex19, Pfkfb1,
Pgd, Pik3ap1, Pik3cb, Plaat3, Plbd1, Plcb4, Plin1, Plin2, Plin4, Pmvk, Pnpla2, Pnpla3, Poln, Ppara, Ppip5k1, Ppl, Ppp1r1a, Ppp1r3d, Ppp2r5a, Prdx3, Prkar2b, Prokr1, Prxl2a, Ptges, Pxmp4,
Ralgapa2, Rasa3, Retn, Retsat, Rgcc, Rhou, Cd36, Scd1, Scg2, Sdha, Serpinb1a, Serpinb6b, Serpine2, Sh2b2, Slc25a1, Slc25a10, Gda, Slc25a19, Slc25a20, Slc27a1, Slc2a4, Slc36a2, Slc5a3, Sntb1, Sod2,
Sorbs1, Sorl1, Sort1, Sowahc, Sun1, Taldo1, Tbc1d4, Me1, Tgm2, Thrsp, Timp3, Tkt, Tlcd1, Tlcd2, Tmem120a, Tmem135, Tmem182, Trf, Tshr, Tspan15, Uck1, Uqcr11, Uqcrc1, Uqcrfs1, Vps13c

Gene list: Tcf7L2 Hypertrophy Gluose Preadipocytes GSE129404 1
Study: GSE129404
